# LJP006 MCF10A 24H-AT-7519-0.37

Organism: Homo sapiens
Source: Enrichr library LINCS L1000 Chem Pert
Set type: genes differentially expressed after treatment with a drug or compound
Resource: https://clue.io/

Up-regulated or higher (72):
RAP1GAP2, GFOD1, FHL1, GABRP, MSLN, MT1F, KAZN, H3-3B, JAM2, AREG, DCN, HLA-E, S100A7, NAMPT, HEBP1, RSL1D1, FTH1, H2BC5, SLC2A10, PI3, COL6A2, TNFAIP6, ITFG1, TCEA2, CLU,
CPE, HMGCS2, ADD3, H2BC12, L1CAM, SOD2, RNASE1, GRIA2, C6orf62, DPT, TSC22D3, SPINT1, CYP4B1, PAN2, CYRIA, SLC7A1, UBE2L6, TMEM45A, GLIPR1, EXOSC4, EEF1A2, GUCY1A1, BID, MME, IFNGR1,
P4HTM, KRT19, DNAJB6, CHST15, VCAN, ENO2, PTGER4, SLC38A1, RPL31, P4HA2, UGT2B28, STC1, ACKR3, FBLN5, H2BC12L, SFN, IRF6, ID1, CLIC3, NNMT, ATP6AP1, VTCN1

Down-regulated or lower (66):
- AMDHD2 (amidohydrolase domain containing 2)
- EIF1AX (eukaryotic translation initiation factor 1A X-linked)
- EIF5 (eukaryotic translation initiation factor 5)
- S100A11 (S100 calcium binding protein A11)
- STMN1 (stathmin 1)
- RPL37A (ribosomal protein L37a)
- CD69 (CD69 molecule)
- CADM1 (cell adhesion molecule 1)
- HOXB7 (homeobox B7)
- TPBG (trophoblast glycoprotein)
- CDKN2A (cyclin dependent kinase inhibitor 2A)
- SLC7A11 (solute carrier family 7 member 11)
- UCHL1 (ubiquitin C-terminal hydrolase L1)
- DUSP6 (dual specificity phosphatase 6)
- ATF5 (activating transcription factor 5)
- CD24 (CD24 molecule)
- AMIGO2 (adhesion molecule with Ig like domain 2)
- TCN1 (transcobalamin 1)
- SMC4 (structural maintenance of chromosomes 4)
- NET1 (neuroepithelial cell transforming 1)
- NUDT4 (nudix hydrolase 4)
- FABP5 (fatty acid binding protein 5)
- UPP1 (uridine phosphorylase 1)
- PLAAT4 (phospholipase A and acyltransferase 4)
- TSPAN8 (tetraspanin 8)
- CST3 (cystatin C)
- ITGA6 (integrin subunit alpha 6)
- SKP1 (S-phase kinase associated protein 1)
- CEACAM1 (CEA cell adhesion molecule 1)
- SLIRP (SRA stem-loop interacting RNA binding protein)
- HMGA2 (high mobility group AT-hook 2)
- HAT1 (histone acetyltransferase 1)
- DMTF1 (cyclin D binding myb like transcription factor 1)
- COX7B (cytochrome c oxidase subunit 7B)
- SATB1 (SATB homeobox 1)
- TOX3 (TOX high mobility group box family member 3)
- MAPK13 (mitogen-activated protein kinase 13)
- CTSH (cathepsin H)
- TXN (thioredoxin)
- SCML1 (Scm polycomb group protein like 1)
- PLS3 (plastin 3)
- EIF4G2 (eukaryotic translation initiation factor 4 gamma 2)
- EDNRB (endothelin receptor type B)
- IFRD2 (interferon related developmental regulator 2)
- LCN2 (lipocalin 2)
- ITM2A (integral membrane protein 2A)
- LSM5 (LSM5 homolog, U6 small nuclear RNA and mRNA degradation associated)
- RPA3 (replication protein A3)
- EIF5A (eukaryotic translation initiation factor 5A)
- TPRKB (TP53RK binding protein)
- ANP32E (acidic nuclear phosphoprotein 32 family member E)
- S100A10 (S100 calcium binding protein A10)
- SUB1 (SUB1 regulator of transcription)
- CCL4 (C-C motif chemokine ligand 4)
- AGR2 (anterior gradient 2, protein disulphide isomerase family member)
- CHMP6 (charged multivesicular body protein 6)
- CEACAM6 (CEA cell adhesion molecule 6)
- TFF3 (trefoil factor 3)
- EPB41L2 (erythrocyte membrane protein band 4.1 like 2)
- COL5A2 (collagen type V alpha 2 chain)
- NDUFB6 (NADH:ubiquinone oxidoreductase subunit B6)
- MMP9 (matrix metallopeptidase 9)
- MARCKSL1 (MARCKS like 1)
- SNRPG (small nuclear ribonucleoprotein polypeptide G)
- COTL1 (coactosin like F-actin binding protein 1)
- DKK1 (dickkopf Wnt signaling pathway inhibitor 1)
